# BF-44-HD37_1uM

Organism: Homo sapiens
Source: Harmonizome dataset NIBR DRUG-seq U2OS MoA Box Gene Expression Profiles
Set type: drug perturbation
Association: gene-drug perturbation associations by differential expression of gene following drug perturbation
Measurement: gene expression by RNA-seq

Dose=1uM, 3-[5-[[5-(4-Chlorophenyl)-1,2,4-oxadiazol-3-yl]amino]-2-methylphenyl]-1,7-dimethyl-1,6-naphthyridin-2-one, Angiogenesis Inhibitors;KIT (C-KIT) Inhibitors;PDGFRalpha Inhibitors;PDGFRbeta Inhibitors targeting KIT, PDGFRA, PDGFRB (Novartis, 44200047)

Increased expression (19):
MT2A, MT1E, PSMD2, OCIAD2, TGM2, NPM3, CAPN2, NDUFAF8, EIF4EBP1, UQCC3, SYTL3, COTL1, SSR3, GSTO1, DDTL, HMGA1, TOMM22, STN1, TXNRD2

Decreased expression (54):
CRYAB, LOXL4, CLPTM1L, KRT81, MYL6, HAPLN1, C1orf198, COL1A1, SCD, MAGED1, TNNI3, UBL4A, CD70, SMIM29, GPC1, CPA4, STRA6, KRT17, EDN2, WNT6, GSN, GAS6, SSC4D, TNNT2, HSPB1,
SERPINH1, SREBF2, ID1, TMSB4X, WNT11, PTMS, FAAP100, RNASEH2A, CRIP2, WEE1, ADGRG1, DHCR7, PYM1, CDPF1, RNF187, ERG28, S100A4, SERPINE1, CAVIN1, MFAP2, PMEPA1, MYL9, GADD45B, TP53INP1, MEX3A,
LTBP4, TPM1, LRRC37B, RHBDD2

Link: https://pubchem.ncbi.nlm.nih.gov/compound/44200047
